CPC011 A549 6H-halometasone-10.0
Homo sapiens, Enrichr library LINCS L1000 Chem Pert

Set type: genes differentially expressed after treatment with a drug or compound
Resource: https://clue.io/

Up-regulated or higher (78):
ABCD3, ADAP1, ADH5, ADRA2A, AP1M2, ARFIP1, ARID5B, ATP5MG, B9D2, BCAP29, BMAL1, BTBD2, BUB1, C11orf71, CASP10, CCDC40, CCDC59, CCHCR1, CCNB2, CCNE2, CD33, CDC14A, CNOT3, CRYZ, CTSE,
CYLD, CYTH1, DNASE2, DRD1, DYRK1B, ELOVL6, FBXL6, FBXO9, GLP2R, GM2A, GOLGB1, GULP1, GYPA, HEBP1, HLA-DRA, HLF, HLTF, HOXB8, HS3ST3A1, IER3IP1, IL16, IL22RA1, INVS, ITGA8, ITGB3,
ITGB4, JUN, KCNK15, KDM4C, LAP3, LGI1, LILRB3, LINC01565, NOX1, NPHP4, NR4A3, NTRK2, PLS1, PPFIBP2, PPIA, PRCP, RASGRF1, REEP4, RETREG2, RNF34, RRN3, SHTN1, SLC5A6, SMYD3, TCF12,
TMEM230, TRIM13, ZNF451

Down-regulated or lower (60):
GTF2E2, FAM149B1, CDKN2D, HSPA1A, ZNHIT2, FDFT1, ZNHIT6, PRPF18, XBP1, LCOR, EPS8, EGFR, HNRNPM, CRBN, DNAH9, IGF1R, ZNF783, DOCK9, XPNPEP1, RFX5, LRPAP1, GDPD5, CTNNAL1, PROS1, SLC29A1,
NPY4R, ULK2, NPC1, AGPAT4, AGPAT3, AKT1, NABP1, CYP3A43, LIMCH1, KCNJ12, PRY, CARMIL1, RFPL2, AQP1, ABHD6, CCKAR, TMCO1, CD7, SYK, AKR1B1, ARHGAP35, NOS3, CREM, BTBD7, MLLT11,
NUSAP1, PMP22, RPL31, SLC22A1, GYG2, SH3BP5, MAU2, HHLA1, EBLN2, CREB1
